Set: LJP008 HT29 24H-CGP-60474-0.12
Species: Homo sapiens
Database: Enrichr library LINCS L1000 Chem Pert
Set type: genes differentially expressed after treatment with a drug or compound
Resource: https://clue.io/

Up-regulated or higher (55):
- ABCA1 (ATP binding cassette subfamily A member 1)
- ACKR3 (atypical chemokine receptor 3)
- APOB (apolipoprotein B)
- ATF3 (activating transcription factor 3)
- ATP2B1 (ATPase plasma membrane Ca2+ transporting 1)
- BEX4 (brain expressed X-linked 4)
- CD24 (CD24 molecule)
- CDK5R1 (cyclin dependent kinase 5 regulatory subunit 1)
- CDKN1C (cyclin dependent kinase inhibitor 1C)
- CFI (complement factor I)
- CHMP1B (charged multivesicular body protein 1B)
- CLDN1 (claudin 1)
- CLDN10 (claudin 10)
- CLU (clusterin)
- CST3 (cystatin C)
- CTSB (cathepsin B)
- CXCL9 (C-X-C motif chemokine ligand 9)
- DST (dystonin)
- DUSP3 (dual specificity phosphatase 3)
- EGR1 (early growth response 1)
- EIF5A (eukaryotic translation initiation factor 5A)
- ENPP1 (ectonucleotide pyrophosphatase/phosphodiesterase 1)
- F3 (coagulation factor III, tissue factor)
- FRY (FRY microtubule binding protein)
- GLIPR1 (GLI pathogenesis related 1)
- GNAI1 (G protein subunit alpha i1)
- GOLGA8A (golgin A8 family member A)
- GPNMB (glycoprotein nmb)
- GSTM3 (glutathione S-transferase mu 3)
- GULP1 (GULP PTB domain containing engulfment adaptor 1)
- H1-2 (H1.2 linker histone, cluster member)
- IL6R (interleukin 6 receptor)
- LAPTM4B (lysosomal protein transmembrane 4 beta)
- LDOC1 (LDOC1 regulator of NFKB signaling)
- LOX (lysyl oxidase)
- MAP4K4 (mitogen-activated protein kinase kinase kinase kinase 4)
- MET (MET proto-oncogene, receptor tyrosine kinase)
- PCBP2 (poly(rC) binding protein 2)
- PDE8B (phosphodiesterase 8B)
- PLAAT4 (phospholipase A and acyltransferase 4)
- PLOD2 (procollagen-lysine,2-oxoglutarate 5-dioxygenase 2)
- PLS3 (plastin 3)
- PRAME (PRAME nuclear receptor transcriptional regulator)
- RBKS (ribokinase)
- RCAN1 (regulator of calcineurin 1)
- RNMT (RNA guanine-7 methyltransferase)
- SERPING1 (serpin family G member 1)
- SHC1 (SHC adaptor protein 1)
- SPOCK1 (SPARC (osteonectin), cwcv and kazal like domains proteoglycan 1)
- TCTN1 (tectonic family member 1)
- TNC (tenascin C)
- TNFRSF12A (TNF receptor superfamily member 12A)
- TRIB2 (tribbles pseudokinase 2)
- TSPAN7 (tetraspanin 7)
- VEGFA (vascular endothelial growth factor A)

Down-regulated or lower (46):
- ATP1B1 (ATPase Na+/K+ transporting subunit beta 1)
- AUTS2 (activator of transcription and developmental regulator AUTS2)
- BASP1 (brain abundant membrane attached signal protein 1)
- CA1 (carbonic anhydrase 1)
- CCNB2 (cyclin B2)
- CDC20 (cell division cycle 20)
- CEACAM5 (CEA cell adhesion molecule 5)
- DCN (decorin)
- DPYSL2 (dihydropyrimidinase like 2)
- EBP (EBP cholestenol delta-isomerase)
- EEF1D (eukaryotic translation elongation factor 1 delta)
- H2AX (H2A.X variant histone)
- HSPA8 (heat shock protein family A (Hsp70) member 8)
- IFIT1 (interferon induced protein with tetratricopeptide repeats 1)
- IGKC (immunoglobulin kappa constant)
- IGKV1-5 (immunoglobulin kappa variable 1-5)
- IGL (immunoglobulin lambda locus)
- JCHAIN (joining chain of multimeric IgA and IgM)
- KLK11 (kallikrein related peptidase 11)
- KPNA2 (karyopherin subunit alpha 2)
- KPNB1 (karyopherin subunit beta 1)
- KRT14 (keratin 14)
- KRT15 (keratin 15)
- LASP1 (LIM and SH3 protein 1)
- LGALS1 (galectin 1)
- LTF (lactotransferrin)
- MARCKS (myristoylated alanine rich protein kinase C substrate)
- MKNK2 (MAPK interacting serine/threonine kinase 2)
- MX1 (MX dynamin like GTPase 1)
- NUSAP1 (nucleolar and spindle associated protein 1)
- PCLAF (PCNA clamp associated factor)
- PCNA (proliferating cell nuclear antigen)
- PNP (purine nucleoside phosphorylase)
- POU2AF1 (POU class 2 homeobox associating factor 1)
- PUF60 (poly(U) binding splicing factor 60)
- RFTN1 (raftlin, lipid raft linker 1)
- RNPS1 (RNA binding protein with serine rich domain 1)
- RRM2 (ribonucleotide reductase regulatory subunit M2)
- S100A7 (S100 calcium binding protein A7)
- S100A9 (S100 calcium binding protein A9)
- SLC12A2 (solute carrier family 12 member 2)
- TM9SF3 (transmembrane 9 superfamily member 3)
- TOX3 (TOX high mobility group box family member 3)
- TXLNA (taxilin alpha)
- UBE3C (ubiquitin protein ligase E3C)
- XBP1 (X-box binding protein 1)
